Gene set: BRD-K43389698_BMS-387032_MCF7_24_h_1.11_um
Species: Homo sapiens
Database: Harmonizome dataset LINCS L1000 CMAP Signatures of Differentially Expressed Genes for Small Molecules
Set type: small molecule perturbation
Association: gene-small molecule associations by differential expression of gene following small molecule perturbation
Measurement: gene expression by L1000 assay

Increased expression (130):
- TSPAN4 (tetraspanin 4)
- CCN1 (cellular communication network factor 1)
- CCL20 (C-C motif chemokine ligand 20)
- GPX1 (glutathione peroxidase 1)
- PDP1 (pyruvate dehydrogenase phosphatase catalytic subunit 1)
- IL6ST (interleukin 6 cytokine family signal transducer)
- GPNMB (glycoprotein nmb)
- CCN2 (cellular communication network factor 2)
- PLPBP (pyridoxal phosphate binding protein)
- KCTD12 (potassium channel tetramerization domain containing 12)
- ECM1 (extracellular matrix protein 1)
- EMP1 (epithelial membrane protein 1)
- COLEC12 (collectin subfamily member 12)
- GSTA4 (glutathione S-transferase alpha 4)
- ADD3 (adducin 3)
- NPDC1 (neural proliferation, differentiation and control 1)
- MSN (moesin)
- HLA-B (major histocompatibility complex, class I, B)
- PRKAR2B (protein kinase cAMP-dependent type II regulatory subunit beta)
- DKK3 (dickkopf Wnt signaling pathway inhibitor 3)
- TMEM47 (transmembrane protein 47)
- HOOK2 (hook microtubule tethering protein 2)
- TTC3 (tetratricopeptide repeat domain 3)
- PLVAP (plasmalemma vesicle associated protein)
- IGFBP7 (insulin like growth factor binding protein 7)
- FXYD5 (FXYD domain containing ion transport regulator 5)
- GPX3 (glutathione peroxidase 3)
- FBLN1 (fibulin 1)
- MAP4K4 (mitogen-activated protein kinase kinase kinase kinase 4)
- PCSK1 (proprotein convertase subtilisin/kexin type 1)
- RGS5 (regulator of G protein signaling 5)
- IL7R (interleukin 7 receptor)
- CSRP2 (cysteine and glycine rich protein 2)
- IGHM (immunoglobulin heavy constant mu)
- NR4A2 (nuclear receptor subfamily 4 group A member 2)
- IFITM1 (interferon induced transmembrane protein 1)
- ALDH5A1 (aldehyde dehydrogenase 5 family member A1)
- TPP1 (tripeptidyl peptidase 1)
- SSR4 (signal sequence receptor subunit 4)
- ALDH1A3 (aldehyde dehydrogenase 1 family member A3)
- FHL1 (four and a half LIM domains 1)
- SPARC (secreted protein acidic and cysteine rich)
- CRTAP (cartilage associated protein)
- F2R (coagulation factor II thrombin receptor)
- CYBRD1 (cytochrome b reductase 1)
- ANXA1 (annexin A1)
- A2M (alpha-2-macroglobulin)
- TUSC3 (tumor suppressor candidate 3)
- SNAP25 (synaptosome associated protein 25)
- TFPI (tissue factor pathway inhibitor)
- COL1A2 (collagen type I alpha 2 chain)
- EGR1 (early growth response 1)
- SCNN1A (sodium channel epithelial 1 subunit alpha)
- ANKRD36B (ankyrin repeat domain 36B)
- SLC3A1 (solute carrier family 3 member 1)
- NRN1 (neuritin 1)
- MAGEA3 (MAGE family member A3)
- PSMB9 (proteasome 20S subunit beta 9)
- AQP1 (aquaporin 1 (Colton blood group))
- TBC1D9B (TBC1 domain family member 9B)
- WNT5A (Wnt family member 5A)
- 1060P11.3
- SYNGR3 (synaptogyrin 3)
- AKAP12 (A-kinase anchoring protein 12)
- MAGEA12 (MAGE family member A12)
- EIF5A (eukaryotic translation initiation factor 5A)
- FRY (FRY microtubule binding protein)
- THBS4 (thrombospondin 4)
- KCNJ15 (potassium inwardly rectifying channel subfamily J member 15)
- MAOA (monoamine oxidase A)
- COL3A1 (collagen type III alpha 1 chain)
- HSD17B11 (hydroxysteroid 17-beta dehydrogenase 11)
- FABP5 (fatty acid binding protein 5)
- LDHB (lactate dehydrogenase B)
- SULF1 (sulfatase 1)
- IFITM2 (interferon induced transmembrane protein 2)
- SFRP1 (secreted frizzled related protein 1)
- BEX1 (brain expressed X-linked 1)
- ID4 (inhibitor of DNA binding 4)
- ECHDC2 (enoyl-CoA hydratase domain containing 2)
- TIMP3 (TIMP metallopeptidase inhibitor 3)
- RNF130 (ring finger protein 130)
- GUSBP3 (GUSB pseudogene 3)
- PRKACB (protein kinase cAMP-activated catalytic subunit beta)
- IFRD2 (interferon related developmental regulator 2)
- SORBS1 (sorbin and SH3 domain containing 1)
- ADRB2 (adrenoceptor beta 2)
- NR1D2 (nuclear receptor subfamily 1 group D member 2)
- ADH1B (alcohol dehydrogenase 1B (class I), beta polypeptide)
- ZDHHC11 (zDHHC palmitoyltransferase 11)
- COX7C (cytochrome c oxidase subunit 7C)
- TFPI2 (tissue factor pathway inhibitor 2)
- TGFA (transforming growth factor alpha)
- CFI (complement factor I)
- PTGS1 (prostaglandin-endoperoxide synthase 1)
- ASPH (aspartate beta-hydroxylase)
- HLA-F (major histocompatibility complex, class I, F)
- HIP1 (huntingtin interacting protein 1)
- PLAT (plasminogen activator, tissue type)
- BACE2 (beta-secretase 2)
- FOXF1 (forkhead box F1)
- IFITM3 (interferon induced transmembrane protein 3)
- UQCR11 (ubiquinol-cytochrome c reductase, complex III subunit XI)
- STEAP1 (STEAP family member 1)
- UQCRQ (ubiquinol-cytochrome c reductase complex III subunit VII)
- MXRA7 (matrix remodeling associated 7)
- SULT1A1 (sulfotransferase family 1A member 1)
- TKTL1 (transketolase like 1)
- TYROBP (transmembrane immune signaling adaptor TYROBP)
- STC1 (stanniocalcin 1)
- MSX1 (msh homeobox 1)
- HCLS1 (hematopoietic cell-specific Lyn substrate 1)
- SERPINF1 (serpin family F member 1)
- TRA2A (transformer 2 alpha homolog)
- GUK1 (guanylate kinase 1)
- LRRC17 (leucine rich repeat containing 17)
- IGFBP2 (insulin like growth factor binding protein 2)
- SLIT2 (slit guidance ligand 2)
- RAMP1 (receptor activity modifying protein 1)
- AMFR (autocrine motility factor receptor)
- ENPP2 (ectonucleotide pyrophosphatase/phosphodiesterase 2)
- PRAME (PRAME nuclear receptor transcriptional regulator)
- MEIS2 (Meis homeobox 2)
- HLA-C (major histocompatibility complex, class I, C)
- CLEC2B (C-type lectin domain family 2 member B)
- KCNMA1 (potassium calcium-activated channel subfamily M alpha 1)
- AXL (AXL receptor tyrosine kinase)
- METRN (meteorin, glial cell differentiation regulator)
- CXADR (CXADR cell adhesion molecule)
- RABGAP1L (RAB GTPase activating protein 1 like)

Decreased expression (83):
- ABCF3 (ATP binding cassette subfamily F member 3)
- ACSL1 (acyl-CoA synthetase long chain family member 1)
- ADNP (activity dependent neuroprotector homeobox)
- ATMIN (ATM interactor)
- ATP1B1 (ATPase Na+/K+ transporting subunit beta 1)
- AURKA (aurora kinase A)
- BAMBI (BMP and activin membrane bound inhibitor)
- BASP1 (brain abundant membrane attached signal protein 1)
- CCNA2 (cyclin A2)
- CCNB2 (cyclin B2)
- CD24 (CD24 molecule)
- CDC20 (cell division cycle 20)
- CDC25A (cell division cycle 25A)
- CDC42EP3 (CDC42 effector protein 3)
- CHERP (calcium homeostasis endoplasmic reticulum protein)
- CSE1L (chromosome segregation 1 like)
- CSTF1 (cleavage stimulation factor subunit 1)
- CYP1B1 (cytochrome P450 family 1 subfamily B member 1)
- DKK1 (dickkopf Wnt signaling pathway inhibitor 1)
- DLK1 (delta like non-canonical Notch ligand 1)
- DNAJA1 (DnaJ heat shock protein family (Hsp40) member A1)
- DNAJB1 (DnaJ heat shock protein family (Hsp40) member B1)
- FABP7 (fatty acid binding protein 7)
- GABRP (gamma-aminobutyric acid type A receptor subunit pi)
- GATA3 (GATA binding protein 3)
- GLOD4 (glyoxalase domain containing 4)
- GREB1 (growth regulating estrogen receptor binding 1)
- H2AX (H2A.X variant histone)
- HSPA1A (heat shock protein family A (Hsp70) member 1A)
- HSPA8 (heat shock protein family A (Hsp70) member 8)
- HSPH1 (heat shock protein family H (Hsp110) member 1)
- IDI1 (isopentenyl-diphosphate delta isomerase 1)
- IGFBP4 (insulin like growth factor binding protein 4)
- KEAP1 (kelch like ECH associated protein 1)
- KLHL21 (kelch like family member 21)
- KLK6 (kallikrein related peptidase 6)
- KRT14 (keratin 14)
- KRT23 (keratin 23)
- KRT6B (keratin 6B)
- KRT7 (keratin 7)
- KRT81 (keratin 81)
- LTF (lactotransferrin)
- LXN (latexin)
- MAPK6 (mitogen-activated protein kinase 6)
- MARCKS (myristoylated alanine rich protein kinase C substrate)
- MB (myoglobin)
- MELK (maternal embryonic leucine zipper kinase)
- MGAT2 (alpha-1,6-mannosyl-glycoprotein 2-beta-N-acetylglucosaminyltransferase)
- MREG (melanoregulin)
- MYB (MYB proto-oncogene, transcription factor)
- NEDD9 (neural precursor cell expressed, developmentally down-regulated 9)
- NET1 (neuroepithelial cell transforming 1)
- NOL11 (nucleolar protein 11)
- NPY1R (neuropeptide Y receptor Y1)
- NRIP1 (nuclear receptor interacting protein 1)
- NUP62 (nucleoporin 62)
- PCNA (proliferating cell nuclear antigen)
- POLE2 (DNA polymerase epsilon 2, accessory subunit)
- RAE1 (ribonucleic acid export 1)
- RBM15 (RNA binding motif protein 15)
- RET (ret proto-oncogene)
- RNPS1 (RNA binding protein with serine rich domain 1)
- SERPINB5 (serpin family B member 5)
- SLC30A1 (solute carrier family 30 member 1)
- SLC38A2 (solute carrier family 38 member 2)
- SOX4 (SRY-box transcription factor 4)
- SUV39H1 (SUV39H1 histone lysine methyltransferase)
- TACSTD2 (tumor associated calcium signal transducer 2)
- TBL1XR1 (TBL1X/Y related 1)
- TFAP2C (transcription factor AP-2 gamma)
- TFF1 (trefoil factor 1)
- TIMM9 (translocase of inner mitochondrial membrane 9)
- TLE1 (TLE family member 1, transcriptional corepressor)
- TMEM97 (transmembrane protein 97)
- TSPYL5 (TSPY like 5)
- TXLNA (taxilin alpha)
- UBE2C (ubiquitin conjugating enzyme E2 C)
- USP22 (ubiquitin specific peptidase 22)
- USP7 (ubiquitin specific peptidase 7)
- XBP1 (X-box binding protein 1)
- ZDHHC6 (zDHHC palmitoyltransferase 6)
- ZFP36L2 (ZFP36 like 2 zinc finger CCCH-type)
- ZNF217 (zinc finger protein 217)
